# CPC014 PC3 6H-s1118-10.0

Organism: Homo sapiens
Source: Enrichr library LINCS L1000 Chem Pert
Set type: genes differentially expressed after treatment with a drug or compound
Resource: https://clue.io/

Up-regulated or higher (66):
GRID2, GYS1, KCNMA1, CYP2W1, FAM149B1, KCNK5, SMNDC1, CEP76, GRIK1, ANP32A, NRP2, TAF4, CCND2, PRY, DLEC1, ITGA4, ADCY2, CALY, BAX, TMT1A, FTSJ1, APOE, CA14, ZNF329, CCL25,
SNCA, HUS1, DBP, UBE2C, ADAMTS8, ASS1, PHKB, HNRNPH3, DNAH9, EMC7, AMDHD2, MNAT1, DBH, ZKSCAN4, ENTREP3, CDHR1, DNMT1, PIGF, ADH5, ASRGL1, LAMB4, TM9SF1, OPRM1, GABRQ, LGR5,
ATP2B1, DTL, SLC27A3, BAHCC1, AP2S1, CDH3, ERLIN1, C2CD5, ATF1, DPYSL4, DTNA, IGFBP1, RFC5, MAIP1, NOS3, HAVCR1

Down-regulated or lower (37):
- CGREF1 (cell growth regulator with EF-hand domain 1)
- DCAF6 (DDB1 and CUL4 associated factor 6)
- C19orf53 (chromosome 19 open reading frame 53)
- ATXN7L1 (ataxin 7 like 1)
- LHCGR (luteinizing hormone/choriogonadotropin receptor)
- CCR2 (C-C motif chemokine receptor 2)
- CNTNAP1 (contactin associated protein 1)
- TUBB6 (tubulin beta 6 class V)
- RECK (reversion inducing cysteine rich protein with kazal motifs)
- EPS8L2 (EPS8 signaling adaptor L2)
- DENR (density regulated re-initiation and release factor)
- FOXG1 (forkhead box G1)
- TMEM267 (transmembrane protein 267)
- HADHA (hydroxyacyl-CoA dehydrogenase trifunctional multienzyme complex subunit alpha)
- DHRS2 (dehydrogenase/reductase 2)
- MELK (maternal embryonic leucine zipper kinase)
- APOC4 (apolipoprotein C4)
- EED (embryonic ectoderm development)
- CCND3 (cyclin D3)
- EGFR (epidermal growth factor receptor)
- SNTB2 (syntrophin beta 2)
- PHGDH (phosphoglycerate dehydrogenase)
- COX5A (cytochrome c oxidase subunit 5A)
- ARMH3 (armadillo like helical domain containing 3)
- BET1 (Bet1 golgi vesicular membrane trafficking protein)
- ELK4 (ETS transcription factor ELK4)
- CYLD (CYLD lysine 63 deubiquitinase)
- CLPTM1 (CLPTM1 regulator of GABA type A receptor forward trafficking)
- HNRNPH2 (heterogeneous nuclear ribonucleoprotein H2)
- INTS3 (integrator complex subunit 3)
- ASGR1 (asialoglycoprotein receptor 1)
- DFFB (DNA fragmentation factor subunit beta)
- GZMK (granzyme K)
- AKR1C1 (aldo-keto reductase family 1 member C1)
- CLTB (clathrin light chain B)
- DSG2 (desmoglein 2)
- DSP (desmoplakin)
